CPC006 HEPG2 6H-hki-272-10.0
Homo sapiens, Enrichr library LINCS L1000 Chem Pert

Set type: genes differentially expressed after treatment with a drug or compound
Resource: https://clue.io/

Up-regulated or higher (53):
CYP2W1, JUN, CUL4B, ASB4, PTK2B, DST, SLC25A13, ADH5, GULP1, FZD9, CHRDL1, ITSN1, IL16, BCR, C2CD5, MELK, CDC20, IQGAP1, NSUN6, KLHL20, KCNF1, RBM15B, CORO1A, ARID5B, CRY2,
ASRGL1, DYNLT3, ITIH4, FKBP1A, FGFR4, C6orf62, CLPX, ZNF586, LDB3, ELK4, ATP6V0A1, FBXO9, AKR1C3, NPHP4, IFT122, ADSL, ADRA1A, DTL, DUSP22, LEPR, CRTC3, HSPH1, CDK18, CCL25, SYK,
NFATC3, LILRB1, CBLL1

Down-regulated or lower (34):
- APEH (acylaminoacyl-peptide hydrolase)
- AQP1 (aquaporin 1 (Colton blood group))
- ASCL1 (achaete-scute family bHLH transcription factor 1)
- ATG3 (autophagy related 3)
- AURKA (aurora kinase A)
- B3GNT3 (UDP-GlcNAc:betaGal beta-1,3-N-acetylglucosaminyltransferase 3)
- BMAL1 (basic helix-loop-helix ARNT like 1)
- CA4 (carbonic anhydrase 4)
- CACNB1 (calcium voltage-gated channel auxiliary subunit beta 1)
- CARMIL1 (capping protein regulator and myosin 1 linker 1)
- CDK10 (cyclin dependent kinase 10)
- DPY19L4 (dpy-19 like 4)
- ECEL1 (endothelin converting enzyme like 1)
- EGFR (epidermal growth factor receptor)
- EIF2B3 (eukaryotic translation initiation factor 2B subunit gamma)
- EMX1 (empty spiracles homeobox 1)
- FBLN1 (fibulin 1)
- GNG5 (G protein subunit gamma 5)
- HCG4B (HLA complex group 4B)
- HDAC6 (histone deacetylase 6)
- HNRNPH2 (heterogeneous nuclear ribonucleoprotein H2)
- HTR3A (5-hydroxytryptamine receptor 3A)
- IGFBP1 (insulin like growth factor binding protein 1)
- KIAA0753 (KIAA0753)
- MRPL19 (mitochondrial ribosomal protein L19)
- PDE4DIP (phosphodiesterase 4D interacting protein)
- PGM1 (phosphoglucomutase 1)
- RENBP (renin binding protein)
- SYNRG (synergin gamma)
- TMEM248 (transmembrane protein 248)
- TNFRSF21 (TNF receptor superfamily member 21)
- TNFRSF4 (TNF receptor superfamily member 4)
- ZNF821 (zinc finger protein 821)
- ZNF862 (zinc finger protein 862)
